# RMC-6236_SW48

Organism: Homo sapiens
Source: Harmonizome dataset Tahoe Therapeutics Tahoe 100M Perturbation Atlas
Set type: drug perturbation
Association: gene-drug perturbation associations by differential expression of gene following drug perturbation
Measurement: gene expression by RNA-seq

RMC-6236 perturbation in SW48 cell line (Tahoe Therapeutics)

Increased expression (100):
HSP90AA1, EEF2, HSP90AB1, ITGA2, LMO7, FTH1, HSPA8, PDE4B, SORL1, SNX9, NCEH1, CPOX, TIPARP, SRRM2, ARRDC3, SGMS2, LOC102724023, HIVEP2, USP9X, LAMC2, YWHAZ, AHNAK, ITGB1, CLDND1, PCBP2,
ANXA1, CTSB, FHL2, FAT1, SLTM, SPATS2L, TOP2B, EIF4G1, HNRNPA1, TSC22D2, NR4A2, RPS18, RPL3, MYH9, ATXN1, MACF1, SON, RPS7, SERTAD2, NFE2L2, NPM1, EGFR, OSBPL10, SLC4A7, AGTPBP1,
MPP2, PDLIM5, ARL15, ZFP36, FLNA, TES, EIF4B, RPS2, SLC5A3, HOMER1, KIF5B, CPEB2, DSPP, SFTPA2, TJP1, MYO5B, DOCK5, DPY19L1, SMAD3, ADGRA3, GCLC, NTSR1, EVA1C, EEF1A1, KDM6B,
NOLC1, KLF6, TSC22D1, ARL5B, SF1, NDRG1, PPP1R15A, SYAP1, NIPA1, RALGPS2, EIF4G2, IGSF9B, MPZL3, YAP1, RBM17, KDM1B, TXNIP, SMIM3, RPS3A, NR4A3, PHLDA1, PRDM1, BHLHE40, TMF1, ZEB1

Decreased expression (100):
- PTMA (prothymosin alpha)
- GAPDH (glyceraldehyde-3-phosphate dehydrogenase)
- CD55 (CD55 molecule (Cromer blood group))
- ACTG1 (actin gamma 1)
- IER3 (immediate early response 3)
- TMSB10 (thymosin beta 10)
- RPS6 (ribosomal protein S6)
- HSPA5 (heat shock protein family A (Hsp70) member 5)
- RPL35A (ribosomal protein L35a)
- GPRC5A (G protein-coupled receptor class C group 5 member A)
- TPT1 (tumor protein, translationally-controlled 1)
- CD36 (CD36 molecule (CD36 blood group))
- RPS24 (ribosomal protein S24)
- SCD (stearoyl-CoA desaturase)
- RPS29 (ribosomal protein S29)
- RPS8 (ribosomal protein S8)
- FRAS1 (Fraser extracellular matrix complex subunit 1)
- RPLP1 (ribosomal protein lateral stalk subunit P1)
- RPL34 (ribosomal protein L34)
- RAD51B (RAD51 paralog B)
- FERMT1 (FERM domain containing kindlin 1)
- HSP90B1 (heat shock protein 90 beta family member 1)
- RPL23 (ribosomal protein L23)
- RPS25 (ribosomal protein S25)
- PABPC1 (poly(A) binding protein cytoplasmic 1)
- RPS19 (ribosomal protein S19)
- RPLP2 (ribosomal protein lateral stalk subunit P2)
- RPL31 (ribosomal protein L31)
- AGAP1 (ArfGAP with GTPase domain, ankyrin repeat and PH domain 1)
- RPS23 (ribosomal protein S23)
- RPS13 (ribosomal protein S13)
- RPL37A (ribosomal protein L37a)
- SERINC5 (serine incorporator 5)
- CUX1 (cut like homeobox 1)
- S100A10 (S100 calcium binding protein A10)
- SERPINB1 (serpin family B member 1)
- EGR1 (early growth response 1)
- RPL8 (ribosomal protein L8)
- S100A6 (S100 calcium binding protein A6)
- CD9 (CD9 molecule)
- RPL12 (ribosomal protein L12)
- RPLP0 (ribosomal protein lateral stalk subunit P0)
- FNDC3B (fibronectin type III domain containing 3B)
- MARK3 (microtubule affinity regulating kinase 3)
- RPL32 (ribosomal protein L32)
- ACTN4 (actinin alpha 4)
- RPL5 (ribosomal protein L5)
- RPL9 (ribosomal protein L9)
- MTHFD1L (methylenetetrahydrofolate dehydrogenase (NADP+ dependent) 1 like)
- HLA-B (major histocompatibility complex, class I, B)
- FTL (ferritin light chain)
- OXR1 (oxidation resistance 1)
- ITPKC (inositol-trisphosphate 3-kinase C)
- SETD5 (SET domain containing 5)
- RPS21 (ribosomal protein S21)
- FHIT (fragile histidine triad diadenosine triphosphatase)
- RPS11 (ribosomal protein S11)
- COG5 (component of oligomeric golgi complex 5)
- RPS15 (ribosomal protein S15)
- RPL27A (ribosomal protein L27a)
- RPL38 (ribosomal protein L38)
- MDM2 (MDM2 proto-oncogene)
- GDF15 (growth differentiation factor 15)
- RPS5 (ribosomal protein S5)
- RPS27A (ribosomal protein S27a)
- RPL19 (ribosomal protein L19)
- RPL7A (ribosomal protein L7a)
- RPS10 (ribosomal protein S10)
- RPS14 (ribosomal protein S14)
- RPL28 (ribosomal protein L28)
- RPL15 (ribosomal protein L15)
- PKM (pyruvate kinase M1/2)
- BAMBI (BMP and activin membrane bound inhibitor)
- P4HB (prolyl 4-hydroxylase subunit beta)
- RPS16 (ribosomal protein S16)
- RPL13A (ribosomal protein L13a)
- ZNRF3 (zinc and ring finger 3)
- IARS1 (isoleucyl-tRNA synthetase 1)
- VCL (vinculin)
- KPNB1 (karyopherin subunit beta 1)
- RPS17 (ribosomal protein S17)
- ANXA2 (annexin A2)
- NF1 (neurofibromin 1)
- DEK (DEK proto-oncogene)
- EPS8 (EGFR pathway substrate 8, signaling adaptor)
- TAS2R14 (taste 2 receptor member 14)
- KLF3 (KLF transcription factor 3)
- RPL36A (ribosomal protein L36a)
- GPHN (gephyrin)
- VIM (vimentin)
- KRT18 (keratin 18)
- RPL11 (ribosomal protein L11)
- HLA-A (major histocompatibility complex, class I, A)
- HNRNPA2B1 (heterogeneous nuclear ribonucleoprotein A2/B1)
- RPL7 (ribosomal protein L7)
- IGFBP3 (insulin like growth factor binding protein 3)
- GLG1 (golgi glycoprotein 1)
- OSBPL3 (oxysterol binding protein like 3)
- RPS28 (ribosomal protein S28)
- MAP4 (microtubule associated protein 4)
